Organism: Rattus norvegicus
Source: Enrichr library TG GATES 2020 (part 1 of 2)
Set type: genes differentially expressed in rat or human cells and tissues after a compound
Resource: https://toxico.nibiohn.go.jp/english/

Genes (3727):
Irx1, Tmem106c, Ptprd, Yaf2, Tmbim7, Pacs2, Slc18b1, C1h11orf24, Zdhhc13, Tcerg1, Tox3, Eif5a2, Ihh, Ppp1r12a, Nrep, Trim24, Hmmr, Fstl3, Tle2, C1h19orf48, Urb1, Trappc6b, Spring1, Noc4l, Nsd1,
Nefl, Sack1h, Slc38a9, Zfyve21, Gckr, Cd14, Cchcr1, Nol11, Lyrm2, Herc2, Arhgef19, Gyg1, Cldn25, Adprm, Slc37a4, Adprh, Slc5a6, Nacc2, Sin3b, Tfb1m, Ak6, Zwilch, Mcrs1, Eif2b3, Wdr31,
Gcdh, Nectin1, Zfp367, Dpy19l3, Wwox, Rbpj, Hao2, TMEM181A, Tmem245, Rsrp1, Twf2, Oaf, Pus1, Plbd1, Pigr, Mtfmt, Ahcy, Nif3l1, Abcf1, Ptms, Afg2b, Bysl, Ptprs, Rpl11, Ifrd2,
Dpys, Hes6, Arhgap18, Sh2b3, Ywhaz, Col6a3, Hccs, Pcca, Golt1b, Vrk1, Heca, Cdc50b, Get1, Dhrs3, Zbed3, Dcun1d4, Slc3a2, Rbp1, Dtymk, Zc3h7b, Gnpda1, Ccdc107, Dnajb9, Trim65, Atf7ip,
Paox, Zfr, Rig1, Ccdc25, Arf6, Apela, Rcan2, Lurap1l, Tatdn2, Frmd6, Sec14l2, Phf6, Pgam5, Atosb, Ptbp1, Smarcb1, Wbp1l, Nsdhl, Cdk12, Spint1, Blm, Snrpd2, LOC100911038, Pccb, Mms22l,
Cldn10, Rrp1b, Sult1a1, Dtwd1, Gbe1, Coq10a, Cep164, Tbc1d19, Tox4, Nt5c3b, Pias3, Tgfb3, Ndufaf4, U2af1l4, Ttpa, Pmp22, Ahi1, Lamc2, Sf1, Agl, Nfkbiz, Tnfrsf12a, Alkbh5, Casp2, Hsd17b10,
Nup54, Prmt5, Ift122, Anxa4, Sf3a3, Dph5, C12h12orf43, Mkks, KIS2, Smim11, Pde6d, Cmas, Pgs1, Apex1, Nkain1, LOC102551473, Tff3, Eps8l2, Thrb, Nxpe2, Etfdh, Pemt, Zbtb35, Rnmt, Dbndd2,
Slc41a2, Rhobtb3, Nt5e, Tfam, Pdgfa, Trim41, Lcp1, Fam171b, Rnf138, Smad4, Ctdsp2, Myl2, Gtpbp10, Vkorc1, Erbb3, Wdr74, Adra1b, Fcna, Cars2, St8sia1, Chrna7, Rce1, F8, Cdc34, Phc1,
Spryd3, Nsun6, Cep57l1, Slc52a2, Mzt2, Agpat2, Gls2, Gls, Gas5, Cd9, Pygb, Eci1, Cyria, Chmp6, Mnat1, Med6, Atp13a2, Lzts3, Harbi1, Impact, Acox3, Slc25a24, Igf2bp3, Ptgfr, Tax1bp3, Atp1b1,
Ints2, Ufl1, Itih4, Arpp19, Med10, Map6, Ccng1, Frmd8, Gipc2, Fbxl8, Ints6l, Il1rn, Dcaf17, Caprin1, Foxp1, Gpr137b, Ipo7, Tgif1, Vamp3, Cox15, Tp53inp1, Aldh18a1, Vsig8, Minpp1, Spa17,
Slc20a2, Gnb5, Xkr8, Atg101, Srp68, Rala, Tceanc2, Leprot, Esrra, Ldb3, Fabp4, Helq, Cd276, Wdr53, Dctpp1, Nudt5, Ptprf, Ulk2, Snap23, Rundc1, Txnrd1, Tubb6, Dtnb, Dnaaf5, Ssh3,
Kyat3, Srsf10, Tpd52, Myo5a, Top3b, Bex2, Col5a2, Cyp7a1, Hook1, Gnai2, Poglut2, Dnajb4, Aldh1a3, CBM2, Neurl3, Cyp4f6, Tbc1d8, Slx4ip, Mettl26, Rasgrp3, Pcnx4, EIF3J1, Bcl9l, Tyw5, Pcna,
Proc, Agtr1a, Dcaf11, Supt20h, Ubr3, Rrp15, Nudt9, Aldh1l1, LOC500013, Tmem161b, Gtf2h1, Sharpin, Sugp2, Ccdc120, Slc60a2a, Nkiras2, Gpt2, Hyou1, Shkbp1, Magee1, Cd82, Clcn5, Luc7l1, Anapc4, Cdk11b,
Ppm1k, Surf6, Mecr, Pwwp3a, RT1-S3, Zzef1, Eif3b, Otulinl, Creb3, Tdrp, Trim35, Apoa4, Heph, Ttk, Fbp1, Cd6, Xpnpep2, Rarres1, Hspd1, Cfap20, Glyctk, Trmt5, Slc46a3, Pfdn4, Chi3l1,
Tnfaip3, Tmem119, Otud4, Cby1, Brix1, Slc39a8, Cgnl1, Il18bp, Reep5, Otub2, LOC120093628, C7h22orf23, Ube2c, Ajuba, Cdc20, Dennd2d, Fbln1, Ocln, Ca7, Aldh1a7, Ppard, Pigm, Plrg1, Cops2, Rpl18a,
Klhl13, GM11808, Slc39a4, Ifi30, Pip4p2, Acsm3, Sars1, Gnl2, Cdca5l1, Kalrn, Ubap2, Atp5if1, Mindy3, Xylb, Vegfa, Ugp2, Psd3, Bmf, Cds1, Cdca3, Ppa2, Amh, App, Rdh5, Herpud1,
Ube2v2, Slc30a10, Smoc1, Dusp1, Exosc8, Isoc1, Eps15, Gsdmd, Prelid3b, Rerg, Crem, Dlst, Maged1, Cyp2j3, Lims2, Gemin2, Rbp7, Trdmt1, Nup205, Atxn7l1, Mrto4, Spart, Plxnd1, Psma7, Ltv1,
Ca2, Riox1, Mipol1, Acp3, Mtx2, Ivd, St14, Mrm3, Gtse1, Tpr, Irf9, Rpp21, Ccdc181, Zc3h14, Zfp143, Fzd3, Lyar, Syt11, Cyp2j10, Dpt, Gstp1, Gnai3, Klhl23, Urad, Smco4,
Clcn3, Cbarp, Cyp3a2, Coa3, Mrps18b, Tyms, Nthl1, Tm9sf3, Tmem109, Enpp3, Dab2ip, Dhtkd1, Rbm4b, Ugdh, Abcd1, Dnajb5, Pigc, Ywhaq-ps1, Wdtc1, Ifgga2l1, C1h19orf33, Wnk1, Itgae, Ift88, Ppp2r2d,
Rabggta, Pms1, Ehhadh, Fcf1, Slco1a1, Aarsd1, Nop2, Rbbp7, Ramac, Tmem116, Fbxo27, Il1r1, Ccdc66, Lrp1, S100a9, LOC100909928, Mcm4, Pitpnm1, Mzt1, Phf14, Cyp2j4, Mapk1ip1, Sdf2l1, Ftsj3, Slc23a2,
Iftap, Snx12, N4bp1, Ca5a, Sptssa, Cyb561, Sf3a1, Rrp12, Arih2, Pvr, Trappc4, Zc3hc1, Sdcbp, Raph1, Dap3, Veph1, Mcm6, Lztfl1, Hsd17b6, Cystm1, Dlg4, Pik3c2g, Cab39l, Sh3bgrl3, Pals1,
Isg20, Ces1e, Aldh6a1, Adamts7, Kpnb1, Antxr2, Nle1, Slc50a1, Kif20b, Slc33a1, Sez6, Vdac2, Sec13, Elmo3, Mid2, Card10, Hgd, Kcmf1, Zdhhc2, Ubac1, Eef1d, Eci3, Card19, Trip6, Cmtm7,
Hyi, Ltn1, Mrpl45, Rpp14, Dab1, Neurl1, Sdc1, Exoc3, Dpp4, Srpk2, Itih3, Ruvbl1, Immt, Rpap2, Ly96, Limk2, Tmem140, Kdm5c, Cirbp, Pak1, Mettl13, Gbp7, Dgkd, Ppox, Tspo,
Tmem184b, Cnksr3, C20h6orf136, Acat1, Rgl2, Eif5a, Atp11a, Plekhb1, Thrap3, Ca8, Phf20l1, Isoc2a, Gjd3, Rac1, F9, Txndc12, Rhoc, Mmp15, Hacl1, Bap1, Myo6, Nup58, Nop58, RGD1562890, Mtap,
Slc5a5, Mdc1, Gask1b, Adrm1, LOC100909912, Abcc3, Ola1, Zpr1, Rad51c, Abracl, Vcf2, Ets2, Ndst1, Dnaja2, Fgl1, Fxyd1, Slc46a1, Klf11, Scnm1, Pttg1, Prodh1, G0s2, Yipf2, Neto2, Supv3l1,
Plpp3, Mob3a, Nadk2, Ccdc86, Pdk2, Mon1a, Pgm1, Rps8, Cxxc5, Fam120b, Igfbp1, Ermard, Mrpl44, Krt17, Pkia, Timm21, 2610008E11Rikl, Tacc3, Arhgap11a, Tmem67, Cog6, Nim1k, Ddx10, Acyp1, Cdyl,
Gclm, Rph3al, Nvl, Fbxo36, Pbdc1, Cenpl, Zcrb1, Bloc1s2, Gab1, Stk11ip, Fcrla, LOC102553824, Prnp, Ribc1, Mettl2a, Zfas1, Rere, Dpp8, Bpifb4, Zbtb17, Abhd4, Kpna1, Lipogenin, Pln, Pla2g6,
Sft2d1, Hcfc1r1, Tmprss2, Kmo, Cela1, Pex5, Gclc, Ephx1, Lgsn, Wsb2, Cyp3a9, Nedd4l, Fam216a, Fam98b-ps1, Pcmtd2, Rnf144a, Rgs10, Ccdc51, Magix, Clock, Maob, Stn1, Dazap1, Abcb11, LOC100912041,
Inip, Cfh, Egln1, Utp20, Zfp955a, Klc2, Ctu2, Trim59, Echdc2, Nr2c2ap, Rarg, Pde8a, Zfand4, Pygl, Emc8, Dio1, Eif3k, Filip1l, Eif2s2, Ahsa1, C2cd2l, Gsta3, SCPRO2, Cyp4v3, Gigyf2,
Hnrnpa3, Foxj2, Mbd2, Ncapd2, Bag6, Sema3c, Bclaf3, Paxx, Phgdh, Hsd11b1, Dnase1l3, Rad17, Abitram, Tnpo1, Oplah, Syne1, Irak1bp1, Noct, Angptl3, Pals2, Cyp2d2, Ttc1, Coa5, Gca, Cebpz,
Aktip, Msmo1, Fxyd5, Zscan5b, LOC100911033, Pdcd2l, Thg1l, Me2, Acot2, Bche, Fbxo5, Slc45a3, Pin1, Zcchc10, Ralb, Acss2, Ankhd1, Hmox1, Uba5, Wdr70, Mef2a, Fam89a, Ca1, Rprm, Gpx2,
Ssrp1, Slc25a23, Ttc9, Klf6, Aldh2, Tmem41a, Bcl3, Ezh1, Dcaf8, Crls1, Arhgef15, Znrd2, Mgll, Lgals3bp, Slc10a1, Twsg1, Chek2, Rps6kc1, Farsa, Irak2, Ttc9c, Unc5cl, Serpina6, Phkb, Smn1,
Id1, Golm2, St3gal5, Arl4a, Rplp2, S100a8, Pfn1, C3h9orf50, Faap20, Clns1a, Slc22a25, Eef1akmt1, Slc6a1, Nol6, Pcbp3, Akr7a3, Med7, Gprc5c, Bbs5, Lpgat1, Prtg, Uap1l1, P4ha1, Top2a, Fgf1,
Commd2, Eif3i, Aurka, Slfn3, Sptbn1, Nat9, Mif4gd, Epm2aip1, Tex2, Nme6, Mapk9, Uchl3, Fam174c, Midn, Ctps1, Pfkl, Slc25a48, Lmna, Hnrnpa1, D2hgdh, Vps45, Mrps22, Ighmbp2, Pbx4, Akr1e2,
Tpd52l2, Ca3, Tmem176b, GM7935, Mpi, LOC100912469, Sike1, Fam89b, Mdm2, Shpk, Rps23, Akap13, Arl11, Rgp1, Pdrg1, Apon, Coq3, Etfrf1, Pomgnt1, Slc17a2, Zw10, Eif3a, Slc1a2, Asns, C2h5orf22,
Btbd3, Rgs3, Mccc1, Gulo, Fkbpl, Traf4, Bambi, Haus6, Osbpl3, Rgs19, Nagk, Enc1, H1f6, Lox, Dstl1, Papss1, Ermp1, Tmem150c, Tmbim6, Rpap3, Crebzf, Bkgd, Pdcl3, Tsc22d4, Pafah1b1,
Fkbp5, Scly, Ppm1l, Trmt1, Pdk3, Cnot9, Clpp, Disp1, Ccdc68, Dyrk1a, Bicd2, Sult2a6, Heatr1, Gtf2f1, Slc35a5, Dtx3l, Rcn2, Ifi27l2a, Tmem68, Rrm1, Afmid, Ascc2, Zfp330, Tspan6, Eaf1,
Arih1, Oxsm, Acaca, Smyd5, Fam76a, Nedd8, Cdk8, Iglc1, Eif3f, Mcm5, Man2b1, Tmcc1, Taf6, Dnm1l, Lyst, Cxcl10, Fubp1, Slc22a30, Thap7, Pnkd, Inmt, Emg1, Rnf126, Hscb, Btc, Camlg,
Phrf1, Fbxo28, Nfe2l2, Foxh1, Cdc23, Nme2, Cers5, Inhca, Arfgef2, Dbp, Neu2, Cask, Map1b, Tent5c, Dus2, Dyrk2, Paqr9, Rgs2, Gstp3, Ampd2, Smim29, Prdm4, Shq1, Zyg11b, Dnaaf8,
Rrp1, Trit1, Spats2, Prpf4, Eif2d, Vegfb, Ammecr1l, Ypel3, Pigs, Rnft1, Gpr146, Arhgap33, Glyat, Pih1d1, Prkab1, Rnaseh2c, Nampt, Nsf, Ldhb, Mllt3, Mrpl13, Mef2d, CRXOS, Acss3, Skic8,
Bbox1, Rpl4, Soat1, Pmm1, Pinx1, Aspdh, Slco1b2, Phtf1, Nufip1, Shcbp1, Ppp1r3b, Alas1, Arhgdia, Dmgdh, Mmp2, Aqp7, Pclaf, Rtcb, Uspl1, Ccm2, Amot, Akr1c3l1, Rab24, Hebp2, Pard3,
Cep104, Polr1d, Pafah1b2, Rpl37a, Kgd4, Ppie, Pfkfb1, Tcf21, Nr2c1, Efemp2, Zfpm1, Bfsp2, Entpd2, Pak1ip1, Dync2i1, Gnmt, Apoc2, Asah1, Nnt, Aox4, Adap2, Ptrh2, Fzd6, Acot4, Cpb2,
Entpd5, Csnk1e, Dlgap1, Fnta, Nol9, Cdc42se1, LOC102556249, Slain2, Mtpap, Bzw1, Gosr2, Hid1, RT1-Da, Anxa2, Nup133, Guk1, Prr14l, Slc18a1, Cyp1a2, Castor1, Fam13c, C10h17orf100, Inafm1, Cmss1, Them7,
Nnmt, Utp18, Rfc2, Eif3c, Aldh7a1, Eif4a3, Vps36, Rims2, Slco1a6, Mrpl55, Ivns1abp, Alg2, Tomm70, Ero1b, Cdk1, Mlxipl, Eif4b, Atp6v1d, Dmac2l, Snapc1, Cmtm8, Ngdn, Tmem219, Fdps, Ncapd3,
Tmem135, Atrn, Sumo2, Fam168a, Aimp1, Rlf, Rab30, Fxyd3, Rock2, Psme4, Agmo, Bnip1, Atp7b, Pkdcc, Igf2r, Trim2, Cideb, Fam3a, Snrpd1, Ect2, LOC100910424, Usp3, Anp32e, Cand1, Eri2,
Rarres2, Tmem144, Ash2l, Psmd14, Nup85, Ncdn, Zdhhc23, Capn5, Kctd3, Fzr1, Uri1, Sh3bp4, Igfals, Zscan18, Itgb3bp, Smap1, Large1, Arl10, Zbtb8os, Fbxo9, Get4, Pkp2, Lmo7, Hnrnpu, Atp2c1,
Cnst, Aatf, Rhbdl3, Wdfy2, Fam220a, Dguok, Mmp12, Ppp2r3a, Dcaf15, Gemin8, Zfp593, Baiap2, Msto1, Crip2, Nxt1, Ncaph2, Wars1, Mapk8, Rab4a, Syf2, Aadac, Prss32, Mafk, Plek2, Plekhh2,
Bdh1, Bag3, Lyrm1, Atp6v1e1, Zfp618, Mrpl47, Arf5, Map4k5, Plk4, C4bpa, Btd, Pbx3, Utp14a, Orai3, Serpinf1, Gcn1, Cinp, Gpd2, Nedd9, Pdxkl1, Ptpn23, Ripk2, Zfp639, Adtrp, Lyrm7,
Cage1, Calr3, Ap3m1, Efna1, Gadd45a, Slc39a6, Nme7, Lin7a, LOC102546572, LOC100911534, Eid1, Rgs5, Slc35a4, Mdh1, Saxo6, Fkbp11, Rras2, Slc6a9, Aldh1b1, MUP8, Cd44, Jkamp, Nol12, Cipc, Spata24,
Epcam, Slc25a33, Cenpq, Traf7, Osgin1, Washc4, Pnpt1, Sdr39u1, Bud23, Dspp, Parva, Morn5, Mad2l1bp, Selenon, Chic1, Qsox1, Sds, Fam110a, Hexim1, Sgms1, Dnajc5, Itpr2, Aga, Nras, Chka,
Ift81, Urb2, Hgs, Zfp148, Rbck1, Lasp1, Edem1, Hnrnpdl, Dclre1a, Cmtm6, Snapc2, Adgrb1, Mbtd1, Fhit, Cct6a, Mrpl17, Lrp3, Sgtb, Hspbap1, Prps2, Ndufaf1, Gin1, Rhoa, LOC100911946, Dnajc22,
Anapc10, Zfp36l2, Usp9x, Pip4k2a, Mllt10, Hoga1, Ddrgk1, Pigq, Diablo, Itpk1, Paip1, Fbxo15, Srgap2, Adsl, Med9, Mrpl51, Cxcl12, Alg12, Gorab, Sh3bgrl, Tbc1d1, Dcbld2, Itsn2, Rtca, Ddit3,
Rbl2, Plaat1, Ciz1, Scamp4, Cadps2, Tfpi, Det1, Kctd11, Ildr1, Bag5, Lsm8, Usp46, Kif2a, Ccdc43, Gucy1b2, Inpp5b, C7h19orf25, Evi2a, Cstf3, Agfg1, Gstm7, Cbll1, Cetn4, Smad2, Ddah1,
Sh3glb1, Ncbp1, Fndc4, Macrod2, Cct8, Ift46, Tmem107, Srsf6, Rexo2, Taf1c, Ddx54, Pi4k2b, Mrpl38, Ndc1, Igg-2a, Nrcam, Ipo4, Dus4l, Polr1e, Kng2, Nhsl3, Abcc4, Onecut2, Apoc4, Aph1bl2,
Itih1, Hycc2, Rnf4, As3mt, Mex3c, Fabp5, Fsaf1, Abhd5, Naa60, Rup2, Mgp, Lin9, Steap3, Smc2, Cthrc1, Cdca7, Ufd1, Esco2, Ttc36, Hdgfl3, Tceal9, Tusc3, Hyal3, Pyroxd2, Lifr,
Cdhr2, Mak16, Ube3a, Reep3, Snrpa1, Slc20a1, Anxa1, Ino80c, Rpp30, Slc25a13, Smpd4, E2f1, Vps35, Ywhab, Atp11c, Maged2, Nck2, Slc13a4, Ppp1r36, Lgals2, Ehd4, Atp6v1h, Prrc2a, Stx2, Pgrmc2,
Sltm, Slc66a2, Sfmbt1, N4bp2, Heatr6, Zhx2, Nup98, Hdc, Gmnn, Mcfd2, Stxbp1, Fabp2, Prkd3, Svbp, Pprc1, Apoc3, Apcs, Mrpl1, Elovl5, Cant1, Atxn7l3b, Pelo, Rps24, Cherp, Acy3,
Ppm1h, Amy1, Srpk1, Gfpt2, LOC100912449, Epdr1, Katnbl1, Katnb1, Sema4g, Sec22a, Ccdc6, Nsmce2, Ybx3, Tpi1, Synj2, Kif21a, Trim8, Ifrd1, Csnk1g3, Klhdc2, Agxt, Tefm, Taldo1, Gtf2f2, Wee1,
Ripk3, Tcf20, Atoh8, Phf19, Psmc2, Mrpl49, Svil, Hmgcs1, Esf1, Ppm1g, Hsf1, Vasp, Gabbr1, Jcad, Impdh2, Atp6v1f, Aen, Gtf2b, Cep68, Parm1, Spink1, Snap29, Sqle, Serping1, Pea15,
Sugct, Slc39a10, Aida, Kdm1b, Rdh7, Macrod1, Sncb, Clec7a, Idh3a, Rab34, LOC102550606, Rpl23, Trmt10b, Sectm1b, Tfcp2, CFM1, Gpx3, Fat1, Pank3, Fkbp2, Ckb, Chkb, Krt18, Begain, Tmem120a, Them4,
Kdr, Catsperz, Cdk2ap1, Kmt5a, Tkfc, Dynll2, Ankrd13c, Ppif, Dctn1, Rita1, Thnsl1, Racgap1, Snapc5, Trub1, Cited2, Mtg2, Ppic, Eloa, Rfc3, Mafb, Stat1, Sardh, Mbtps2, Lcn2, Mtrf1,
St6galnac4, Nudcd2, Rpl23a, Rhbdf1, Nkiras1, Sephs1, C12h12orf76, Bltp3a, Hdhd2, Pnck, Sccpdh, Gnl3, Slc49a4, Suds3, Mgat2, Gpn2, Carm1, Exosc10, Batf, Adh4, Atl1, Mrpl21, Rabepk, Letm2, Lrat,
Net1, Orc4, Ablim1, Lrtm2, Ddi2, Tmem53, Arfrp1, Blnk, Cenpk, Nme3, Naa15, Rfc4, Atad2, Ghdc, Prom1, Smim22, Psmc3ip, Adora1, LOC102550824, Uroc1, Slc25a16, Mmd2, Pdcd6ip, Slc6a12, Trib3,
H2AW, Lrrc59, Pnpla3, Nup153, S100a10, Tomm6, Fam184a, Mcm7, Pla2g12a, Mybl1, Lig4, Coq10b, Aprt, Abcc6, Arpc3, Fam3c, Dctn4, Ccnl2, Dpy19l1, Pcgf3, Dpp7, LOC102554403, Nr3c1, Lpcat3, Calu,
Serpini1, Lima1, Atad3a, Dipk2a, Snrpb2, Itpr1, Lpar6, Cep78, Mettl17, Gatd3a, Senp2, Aspg, Afg3l2, Grb10, Adgrl1, Pofut2, Irf3, Usp14, B3galnt1, Cyp4f4, Exd2, Parp6, Rbm34, Armcx3, Ccdc97,
Miga1, Kynu, Nap1l1, Arap1, Slc25a4, Cdh2, Mtpn, Ppip5k1, Mat1a, Lgals1, C3h9orf78, Dnajc17, Rbm17, Pnldc1, Yeats4, Spop, Mdn1, Capza1, Acot9, Tpst1, Gins4, Tdrd3, Cnot4, Tcp11l2, Stac3,
Cdip1, C11h21orf91, Mccc2, Otc, Vmp1, Itgav, Hey1, Hsd3b7, Stk10, Rint1, Alg8, Ube2n, Bfar, Gipc1, PSME2B, Styxl1, Ciao1, Fgfr4, Ces1d, Tfip11, Phf20, Fam171a1, Timeless, Rrp8, Nob1,
C8a, Smarca4, Abat, Tsc22d2, Uhrf1, Ganab, Glrx3, Prkaa1, Cep97, Spc25, Rbbp9, Etfbkmt, Nusap1, Mbnl3, Cd302, Synpo, Tdp1, Pagr1, Psmg2, Nucleolin, Kcnj8, Nup210, Dhrs7, Gpld1, Higd1a,
Aff4, Nr1d2, PRDX2-PS2, GM20498, Hgfac, St8sia3, Mmut, Plekhb2, Smim15, Fastkd5, Setd7, Rps6kb1, Elovl6, Stimate, Vma12, Igfbp2, Apln, Hpn, Ccdc167, Nsa2, Xrcc4, Csrp2, Slc35f5, Snx19, Timm17a,
Mthfsd, Rassf1, CGCT, Dcxr, Usp1, Prr15, Scd, Rnase4, Chordc1, Cyp1a1, Cyp4a8, Myo5b, Tsen2, Snx2, Strn, Hars2, Naa30, Trip12, Perp, Mro, Hcfc2, Thop1, Alpl, Polr3c, Nsun5,
Apip, Prpf38a, Slx1b, Samd9l2, Adh1c, Morf4l2, Cep70, Pdzrn3, Nudt13, Tmem14a, Oxld1, Gchfr, Fam98a, Mab21l3, Pdhx, Snrpf, Maff, Vxn, Prodh2, Tcp11l1, Lonp2, Hk1, Noc2l, Mreg, Id4,
Ccnk, Wbp4, Ipo11, Nags, Cyfip2, Spata13, Abcg5, Ddx56, Ddx20, Hdhd3, F5, RPL31-PS25, Adh7, Spire1, Naaa, Cpsf2, Cwc22, Spin4, Zfp322a, Tmem47, Bub1, Exosc1, Usf3, Por, Ankh,
Kdelr3, Sp140, S100a11, Tspyl4, Smarca2, Ano9, Ndrg2, Zfp511, Ddx19b, Btg2, Slc38a3, Cdr2, Taf13, Pias4, Endod1, Gne, Mrps2, Adgrg1, Dctn6, Nt5dc2, Ino80b, Kyat1, Arg2, Alg1, Ppih,
Sh2b1, Hsd17b7, Abhd10, Prpf3, Lama3, Aldh4a1, Cdk7, Lhfpl2, Procr, Trpm4, Dcakd, Dpyd, C8b, Mmp23, Dis3l, Fbxo30, Lama5, Timm22, Itgb1bp1, Srd5a3, Apol7a, Fhl2, Bcl6b, MCHM2, Atf5,
Chdh, Naprt, Nasp, Ghrhr, Med13, Kdsr, Cibar1, Dync2li1, Eif4ebp3, Pla2g15, Setd4, Tpm4, Golim4, Pgp, Aldh1l2, Myh7b, Ydjc, Coq8b, Bud13, H1f0, Erg, Srrm2, Olr59, Stambpl1, Map1s

Gene set: 28d TAA
